Gene list: K562 UNC0631 10UM 24H
Species: Homo sapiens
Database: Enrichr library Sciplex Drug Perturbation Signatures 2025
Set type: genes differentially expressed after treatment with a drug or compound
Resource: https://jaspar.elixir.no/

Up-regulated or higher (500):
AAK1, AARS1, ABCC4, ACER3, ACLY, ACSM3, ADAM10, ADD1, ADIPOR2, ADNP, AFG1L, AGAP1, AK3, ANK1, ANKRD11, ANO10, ANP32B, ARG2, ARHGAP18, ARHGAP35, ARID1A, ARL15, ASH2L, ATAD2, ATG4B,
ATP5F1B, ATP6V0A1, ATP6V1E2, ATRX, AVL9, AXIN1, AZIN1, BAG4, BCCIP, BIN3, BIRC6, BLVRB, BMP2K, BOD1L1, BPTF, BRD2, BRD4, BRIP1, BRWD1, BTBD7, BUB1, CALN1, CALR, CAMKMT, CANX,
CAPZA1, CARS1, CCAR1, CCNT1, CCSER2, CCT3, CD63, CDC37, CDK13, CDR2, CELF2, CELSR2, CENPB, CENPC, CERT1, CFAP161, CHD4, CHORDC1, CLCN3, CLEC16A, CLOCK, CLTCL1, CNST, CNTNAP2, COLGALT2,
COPA, COX7A2L, CPPED1, CREB5, CREBBP, CRKL, CSDE1, CTNNA1, CTNNB1, CTSB, CUTA, DARS2, DCAF7, DDX50, DENND5B, DHCR24, DHRS3, DIAPH3, DIDO1, DMXL1, DNAJC1, DNAJC6, DNAJC9, DNM2, DNMT1,
DPP8, DSCAM, DYNC1LI2, DYRK1A, EDF1, EEF2, EFTUD2, EHBP1, EHD1, EIF1, EIF2S1, EMSY, ENO1, EPB41, ERBIN, ERCC1, ERGIC3, ESR1, ESRRB, ESYT1, EXT2, EYA3, EZR, FAM13A, FAM168A,
FAM222B, FANCA, FAU, FBXL13, FBXL20, FBXO22, FBXO34, FBXO42, FCHSD2, FER, FGD6, FGGY, FLNA, FLNB, FLT1, FMNL3, FNIP2, FRYL, FTL, FUS, GABRG3, GALE, GALNT5, GAPDH, GATA3,
GATAD2A, GDA, GFPT1, GFRA1, GIGYF2, GNAS, GNGT1, GNPDA1, GOLGA2, GOLM2, GPATCH2L, GPC5, GRINA, GTF2H1, GTF3C1, HBE1, HBG1, HBG2, HBZ, HDAC5, HDGF, HDLBP, HIC2, HMGA1, HNRNPA1,
HSPB1, ICA1, IGF1, IGF2BP3, IL1R1, ILF3, INO80, IP6K1, ITFG1, KANSL1, KATNBL1, KCNAB2, KCNIP2, KCTD7, KDELR2, KDM2A, KDM5A, KDM6A, KEL, KIAA1328, KIF13B, KIF1B, KIF20B, KPNA6, KPNB1,
KRT18, KRT19, KTN1, LARP4, LLGL2, LMBRD1, LMNA, LRBA, LRIF1, LRRC61, LRSAM1, LTBP1, LYL1, MACO1, MACROH2A1, MAN1A1, MAP4, MAP4K3, MAPK8, MARCHF8, MARK3, MARK4, MASTL, MBOAT7, MCAM,
MCTS1, MDH2, MECP2, MED12, MED13, MED15, MEF2A, METTL16, METTL5, MICU1, MINK1, MLF2, MORF4L1, MOV10, MPZ, MRPL13, MRTFA, MTDH, MTHFR, MUSK, MYO18B, MYO3B, MYO9B, N4BP2L2, NALF1,
NARS2, NBAS, NBR1, NCAPD2, NCOA1, NCOA3, NDST1, NF1, NFAT5, NLRP1, NMT1, NPLOC4, NR6A1, NRBP1, NRF1, NSD2, NSMAF, NSMCE2, NUCKS1, NUMB, NUP107, NUP205, NUP88, OGA, OGDH,
OSBPL8, OXNAD1, P4HA1, PAICS, PALLD, PARD3B, PDAP1, PEAK1, PGPEP1, PHF19, PHF21A, PHIP, PI4KA, PIGU, PIK3CB, PIP5K1B, PKM, PLEKHA2, PLEKHA4, PLEKHM2, POLE2, POLH, POLK, POM121, PPA1,
PPIB, PPIL2, PPIP5K1, PPM1E, PPM1H, PPP1CA, PPP3CB, PPP4R3A, PRAME, PRCC, PRDX1, PRDX5, PRKAR2A, PRKDC, PRKN, PRMT2, PRPSAP1, PSMB1, PSMB3, PSMD4, PSMD6, PSTPIP2, PTBP1, PTPRH, PUM1,
QPRT, R3HDM2, RAB3GAP1, RABEP1, RABGAP1, RABGAP1L, RABL6, RAD21, RB1, RBBP6, RBM39, RDH11, RERE, RERG, REV3L, RHAG, RLF, RNF10, RNF138, RNF213, RNFT2, RPF2, RPL13A, RPL14, RPL15,
RPL18A, RPL19, RPL23A, RPL3, RPL30, RPLP1, RPLP2, RPS11, RPS17, RPS27A, RPS29, RPS3, RPS6KB1, RPS8, RSRP1, RTN4, RUVBL1, SAE1, SAP130, SART3, SASH1, SCAMP3, SCMH1, SCN9A, SEC22A,
SEPTIN6, SERTAD2, SETD1A, SETD2, SETD5, SF3B3, SFMBT2, SFXN5, SH3BGRL3, SIKE1, SKI, SLC25A13, SLC25A33, SLC35E3, SLC35F2, SLC38A1, SLC3A2, SLCO2B1, SMC3, SMC6, SMG6, SMIM44, SND1, SNX25, SNX29,
SNX9, SON, SORBS1, SORT1, SOX6, SPAG9, SPATS2, SPRED2, SQLE, SRPK1, SRPK2, SRRM2, SRSF4, SSBP3, SSH2, STK24, STON2, STRBP, STRN4, SULF2, SUMO2, SUPT3H, SUZ12, SYTL2, TAF12,
TANC2, TAOK3, TBC1D19, TBCA, TCF20, TDRD3, TEAD1, TERF2, TET1, TGFBR3, THRAP3, TM9SF3, TMEM165, TMEM267, TMEM59, TMOD1, TOP1, TOX4, TPD52L1, TPI1, TPST2, TPX2, TRANK1, TRIM56, TRIQK,
TRIT1, TRPS1, TRPV2, TRUB2, TSC22D4, TTI1, TUBB, U2SURP, UBA52, UBA6, UBL4A, UPF2, USP1, USP14, USP32, USP34, USP47, USP8, VAMP2, VAPB, VARS1, VMP1, VPS53, VPS72, WASF2,
WDR33, WDR59, XPR1, XRN1, YDJC, YEATS2, YWHAE, YY1, ZBTB35, ZC3HAV1, ZEB2, ZFAND6, ZFPM2, ZMYM4, ZMYND8, ZNF106, ZNF346, ZNF385A, ZNF445, ZNF496, ZNF609, ZNF638, ZNF644, ZNF804B, ZZZ3

Down-regulated or lower (498):
YLPM1, DENND1A, UBE2D3, ACSL4, FDPS, ROCK1, MECR, JARID2, NEK7, NUFIP2, ADAMTSL4, CDC42BPA, CDC123, ATP6V0A2, PHACTR4, INTS9, PUM2, MIB1, TENM1, PRNP, SCYL1, PCDH9, IGF2BP1, ADGRE2, HSP90B1,
NONO, CDK6, EIF3I, ACBD6, L2HGDH, TLN1, WRN, CMTM4, FOSL1, NFYC, LNPEP, UBE2E1, ETV6, E2F3, CS, MYEOV, ESCO1, HOOK3, AFMID, ASPM, CLN6, PRR14L, OCIAD1, CTBP2, MTIF2,
CPED1, TPCN1, NUP214, NUP160, ADGRB3, TRMU, KIF18A, S100PBP, EIF5B, KLHDC4, ARFIP1, WWP2, TEX2, WDPCP, ZFR, ENOX2, SEL1L3, PUS7, LUC7L3, ARFGEF1, MARCHF3, BRAF, ZCCHC14, RFX7, STAG2,
DESI2, SERPINB6, NT5DC3, MKLN1, HSD17B11, SACK1A, SUSD1, TBCE, NQO2, DHDDS, PKIB, IMMP2L, UBE2Z, AIG1, SCFD2, NSD1, RPS16, RBM3, TAX1BP1, KYAT3, NASP, NAE1, BCLAF1, GABRE, DHX9,
NRIP1, POLR1A, RPN2, ZNF33A, PTPRC, EXOC4, CLASP1, SFSWAP, SCAF8, STIM1, TCERG1, KMT2E, ZNF207, CCDC12, HIVEP1, GLS2, NPRL3, AMPD3, KAT6A, NOL4L, TUBE1, DHX30, PKP4, TMED5, SMURF1,
JAK1, XPO4, LRPPRC, CMIP, MTBP, CEP295, TAC4, TRIP12, MTMR12, TBCK, NUP98, PSMA1, CEP104, TPM3, ERI3, UBE2N, SLC35D4, RALY, SMC5, SMARCA4, CCDC6, LRRC8B, ZNF480, PREPL, PPP3CC,
JPT1, PDZD8, IGF2BP2, PSEN1, TAF1, KCTD11, CENPF, SNRNP70, ITPR1, RBM6, NCAM2, SLC39A11, UBR4, RBM26, MRPS27, NUP62CL, VPS13D, WSB1, NAP1L1, ZBTB44, MITF, CBFA2T3, TRAPPC8, CMTM6, DIAPH1,
DIP2B, SMCHD1, LPIN1, UNC13D, UBR5, TOMM20, ANKLE2, SLC6A6, DHX57, HLCS, STAT3, ADGRE5, PDLIM5, CMC4, ASH1L, FBXW11, ANKRD17, NSRP1, SYNGAP1, DTNBP1, NAP1L4, XIAP, HNRNPF, MYO6, SLC6A8,
GFOD1, PRPF40A, YAF2, GSK3B, KNTC1, ATXN10, PDE4D, THOC2, DGCR2, SELENOI, RPS6KA5, LYRM7, WWC2, DLGAP3, TPR, ANXA4, TNIK, METTL8, CMSS1, ATP2A2, VPS13B, RCOR1, URB1, MBOAT2, SLC16A1,
SAMSN1, CHD7, CABIN1, CEP350, MBTPS1, FAM171A1, SLC2A3, ABL2, VPS54, YWHAG, ADAT2, EIF1AX, DNM1L, CDCP1, SH2B3, TMEM135, TEX10, MCU, MTF2, UXT, MTCL2, KHDC4, RPL22, STAT5A, HSP90AA1,
PNPT1, SLC38A6, AOPEP, HNRNPD, CHCHD3, NPC1, KRIT1, CCNL2, NDC1, PPP1R9B, CSNK1A1, CNKSR3, SPG11, ASPH, PPP6R3, RASSF3, XPO1, CDC27, WDR20, BTBD1, THOC1, SLC25A16, HNRNPA3, TNKS, GSE1,
HMBOX1, COTL1, IARS1, ARHGAP21, HBP1, KIF2C, SYNJ1, SMG5, ATP5MC3, ATAD5, CRLF3, EPS15L1, SERP1, SLC7A6, HERC2, B3GALNT2, TBL1XR1, SH3GL3, ECHDC1, SREBF2, GAB2, HSPG2, PPIP5K2, TRAPPC10, ZC3H8,
AFDN, PTP4A2, RHBDD1, R3HDM1, ATG7, TRIM24, PCM1, SOS1, SET, CENPE, TMEM164, RAD51B, DTL, PTK2, SUPT16H, ARID1B, ZNF562, PRELID2, PRKD3, PRRC2C, PHC2, PHKB, ECPAS, SLC25A21, SIK3,
SLC25A43, ZDHHC14, MTHFD1L, MAP3K5, AKAP11, SCLT1, TRA2A, STXBP5, SERGEF, NR3C1, MDN1, KIF14, NAA25, COCH, GTF2H3, GPBP1L1, CERS6, CEP85, SLC25A37, VAPA, NUP133, UBE3C, NUP153, SYCP2L, MAP2K2,
PRKCB, TMEM248, SPPL3, PSMD2, INTS4, FAF1, RCSD1, EIF3A, ABHD2, PPME1, MOB3B, PAN3, CORO2A, ANK3, ABL1, GBE1, SLC25A42, ACSL3, SLC71A2, DCHS2, VCF1, CHST11, LRP5, HPCAL1, NUP58,
ACO2, EIF3H, TAPT1, SEC11A, NAMPT, TAF2, ZC3H7A, PHF20, TYW1, PDIA3, NPAT, SNX5, LYPLA1, BRI3BP, TRAPPC12, SDCCAG8, EXT1, BABAM2, RC3H2, MRPL42, UTP20, CAB39, CHD9, SUCLG2, RPL34,
WDR45B, SPIDR, FGF13, CHKA, SERBP1, SBNO1, ADGRV1, NGLY1, SNAP29, AMOTL1, ZSCAN5A, GLMN, MSH3, CTSC, ESF1, CDIN1, EZH2, CDC25C, BICD1, LARP1, KIAA0319L, ANKRD27, PDE3B, ACACA, BZW2,
SFPQ, NIPSNAP2, CLASP2, PTBP2, SF3B2, VIM, KIFC3, GAN, CCDC88A, INTS6, MAML2, ETFA, SEMA4B, PRKCA, PSME3IP1, NPM1, DPH6, MYB, NMU, OLA1, TGOLN2, EIF2B3, MOB1B, ZNF83, LIN9,
PLCL1, PPP2R5C, DDI2, STARD4, BID, PTGER3, IPO7, SPRED1, URI1, STAT5B, AGPAT5, SCARB1, RELN, MBNL1, IPO8, ATF7IP2, RPRD1A, DIP2A, PKN2, CUL5, CDC7, FOXJ3, NIPAL3, ZBTB20, ATP11A,
CCNY, AP3B1, TUBB6, TGFB1, FANCC, SMYD3, POLA1, RUNX1, SLC7A11, EFR3A, ABCB7, MORC3, UBE2G2, KMT2A, TMEM209, YTHDC2, PSMD11, MEF2C, SMAP2, XRCC4, PTPRS, PPARD, BAZ1A
